Maprotiline-380 mg/kg in CMC-Rat-Heart-1d
Rattus norvegicus, Enrichr library DrugMatrix

Set type: genes differentially expressed in rat or human cells and tissues after a compound
Resource: https://ntp.niehs.nih.gov/drugmatrix/

Up-regulated or higher (300):
Plaat3, Luc7l2, Mrps35, Tpt1, Nop53, Tgoln2, Fmc1, Cox6a2, Isca1, Psmd12, Coa5, Inha, Coq10a, Plec, Cox7b, Alas1, Cs, Ldhb, Etfb, Slc4a1ap, Ucp2, Med1, Arhgap21, Tcp1, Slc48a1,
Emb, Rnase4, Ndufa10l1, Txlnb, Mmp15, Lamtor2, Gstp1, Slc38a2, Nedd4, Ywhah, Ip6k1, C17h6orf62-ps1, Mybpc3, Cpd, Ybx3, Ndufv2, Suclg1, Map1a, Tspan12, Plpp7, Acadl, Sorbs1, Rpl6, Ctsd, Prkar1a,
Ctnnal1, Gclm, Dhrs7c, Nrbp2, Zfp36l1, Mrpl30, Swi5, Cacna2d1, Gbe1, Pxmp2, Rpl32, Lgals3, Rexo2, Rrp7a, Idh3g, Mlycd, Pyroxd2, Hmgb1, Ndufb8, Hsd17b12, Ldb3, Fgf9, Mfn1, Fahd2a, Tnrc6b,
Tmem256, Dlc1, Cox8b, Pnrc1, Pfkm, Pde4b, Raly, Bola3, Srsf11, Serping1, Pde4dip, Tle5, Cdv3l1, Mgp, Tmem65, Dennd2b, Calm3, Spop, Use1, Nudt4, Mccc1, Jade1, Rpl23, Rere, Chchd3,
Lamp1, Furin, Irf7, Snx33, Decr1, Akr1b1, Rab11b, Bag6, Srsf5, Mtss1, Ndufb10, Mylk3, Nme2, Hipk2, Dram2, Atp5f1d, Urgcp, Babam2, Prodh1, Bag3, Fyco1, Slco2b1, Acacb, Ndrg4, Wnk1,
Acat1, Gpc1, Brox, Retreg1, Trak1, Ola1, Tnnt2, Smpd1, Cpt1b, Nfib, Klc1, Cd74, Akt1, Tpm1, LOC100910973, Hltf, Pln, Marchf6, Nudt3, Son, Cep85, Rsl1d1, Qki, Ppp2cb, Ddc,
Hspa5, Hhatl, Irf2bpl, Pgk1, Myl3, Hspa8, Fundc1, Cycs, Ndufaf8, Phldb1, Atp5f1a, Cryab, Dpagt1, Rreb1, Agl, Mavs, Me3, Atp2b1, Clu, Dync1li2, Cd36, Bckdhb, Aldh6a1, Nptxr, Gripap1,
Ackr3, Ddit4l, Prph, Hspb6, Tcf4, Gja1, Kcnk3, Sdcbp, S100a1, Fth1, Acadvl, Psmc2, Rufy1, St3gal5, Atp5mf, Ndufb7, Ramp2, Clic2, Eif5, Lcp1, Hrc, Chkb, Mrfap1, Clpx, Rps6,
Hfe, Prdx2, Tns1, Acads, Nexn, Mfn2, Fam120a, Csnk1d, Man1c1, Isoc2b, Tmem41a, Zfp638, Lamb2, Rbm39, Ppp1r18, Scn1b, H2az2, Obscn, Dlat, Mtus1, Lamb1, Card19, Slc29a1, Bckdk, Depp1,
Zfyve21, Acp2, Pts, Ybx1, Il11ra1, Dsp, Mrps23, Glod5, Mdh2, Vdac2, Slc4a3, Plxnb1, Rb1, Atp5f1c, Mrps9, Tcea3, Samm50, Nnt, Rangrf, Nr1h2, Akap17a, Sptbn1, Rps20, Tmem38a, Htra3,
Atp5mc3, Ndufs6, Cx3cl1, Selenbp1, Ppfibp1, Tmem14c, Trim63, Got2, Jup, Hspb8, Fabp4, Trim35, Cox17, Serf2, Macrod1, Dek, Tie1, Man2c1, Eif5b-ps1, Pdk1, Optn, Hmgn3, Herpud1, Trappc2, Pmpca,
Slc12a7, Adprhl1, Rfc1, Tnni3, Kgd4, Pcca, Dkk3, Rbis, Crat, Pdk2, Acadm, Ndufs2, LOC100125365, Fam89b, Ivd, Ccl6, Acox1, Vegfb, Acaa2, Wbp2, Hadhb, Zfp36l2, Pdia3, Pdp1, Tmed2

Down-regulated or lower (300):
Creg1, Rnf114, Mfap5, Sparc, Col4a5, Atp5mc2, Ptgis, Pcbp1, Ldha, Stmn1, Dnpep, Tsen34, Nrep, Myadm, Ccn3, Tspan3, Fam98a, Scn4a, Cisd1, Efr3a, Nedd8, Hmga2, Pecr, RGD1563521, Cox14,
Fhl1, Itga8, Rarres2, Esd, Selenof, Uba2, Armc10, Pcolce, Sox18, Mrps5, Ube2f, Degs1, Mrpl41, Cox5a, Id3, Perp, Hsbp1, Hk1, Ctbp1, Bzw2, Ppif, Atp5mc1, Dennd5a, G6pd, Dstn,
Rgs5, Dynll1, Pfdn5, Btg2, Mrpl11, Alas2, Pkp2, Tpm4, Tmem147, Lage3, Col2a1, Cd63, Nlgn2, Chst10, Rtl8a, Fam174a, Apoo, Vegfa, Casq2, Cav1, Atp1b1, Katnbl1, Psmg1, Cltc, Pdk4,
Kmt2b, Arid2, Icam2, Itgb1bp2, Tmed9, Ndel1, Cyp51, Psma6, Kank1, S100a4, Pmp22, Inhbe, Pgam1, Col4a1, Cidea, Ptpn11, Cdc42, Txn1, Tob2, Myh11, Sorbs2, Postn, Mxd4, Abra, Tppp3,
Cops9, S100a16, Akr1a1, Pnp, Abi1, Rps11, Cipc, Sub1, Actn2, Hacd1, Acvrl1, Mrps25, Sparcl1, Palm2akap2, Plin3, Hopx, Inpp5a, Rhoa, Immt, Rnf128, Cd48, Sec11a, Plaa, Ccn2, Ltap1,
Atp6v1c1, Hrg, Rack1, Cited4, Col1a1, Rpl10a, Mrps16, Pklr, Csde1, Fhl2, Gnb1, Psmb2, Mrps30, Ptgr2, Tln2, Scp2, Itpa, Sf3b2, Gsta2, Micos10, Adora3, Mgat3, RGD1561181, Pacc1, Kcna2,
Phb2, Cnn1, Pabir1, Btbd1, Acta1, Lum, Ube2l3, Rbm8a, Mrps14, Napa, Sertad1, Retsat, Rnps1, Scn7a, Rhoc, Tubb4b, Txnip, Tm9sf2, Tnfrsf12a, Anp32e, Tagln, Egln3, Slc2a4, Mtx2, Fbln5,
Lmod2, Hadh, Igfbp5, Fh, Ibsp, Mcrip2, Arl1, Timm17a, Pcna, Zfp330, Aoc3, Ssr2, Sh3bgr, Atp5po, G0s2, Ddx27, Polr2c, Cavin1, Adamts9, Rnf19a, Ccnd2, Wdr83os, Rpsa, Fgl2, Ahdc1,
Lmcd1, Trim72, Esam, Casq1, Adamts1, Col6a3, Vps51, Ift43, Mpc1, Rps8, Rhot1, Unc50, Ltbp4, Zbtb7a, Nme1, Trim28, Fkbp1a, Snrpb, Mfge8, Serpini2, Nit2, Csrp3, Mrps7, Grpel1, Tfrc,
Apln, Cavin3, Stip1, Wsb2, Ing4, C1qbp, Popdc2, Tomm22, Stt3b, Adam15, Rad23b, Tagln2, Timm21, Smad5, Csrp1, Tmem134, Ppp2r1b, Psme1, Ube2z, Cfap20, Rab5if, Tceal8, Ubl3, Sln, Eef1b2,
Tmem50a, Hbs1l, Bri3, Hspe1, Alox15, Tmcc2, Ppp2ca, Tmem50b, Sert1, Col5a1, Churc1, Shmt2, Pdlim3, Rraga, Pdlim1, Penk, Bsg, Ckm, Rpl39, Crym, Dab2ip, Fbxw5, Loxl1, Maged2, Arf4,
Baat, Rock2, Abhd8, LOC690109, Rrad, Amhr2, Fads3, Snx3, Tpm2, Flna, Ndufb11, Laptm4b, Pgap6, Per1, Atp5pb, Id1, Stard7, Pola2, Rmnd5a, Tsc22d4, Prdx1, Ghdc, Mrpl16, Eln, Asic3
